Organism: Homo sapiens
Source: Harmonizome dataset CMAP Signatures of Differentially Expressed Genes for Small Molecules
Set type: small molecule perturbation
Association: gene-small molecule associations by differential expression of gene following small molecule perturbation
Measurement: gene expression by microarray

Increased expression (98):
SRSF5, GTPBP1, TNIK, DHODH, TAF6L, ETV1, AXIN1, SCD, RRAGB, DZIP1, KLHL18, N4BP2L1, SCD5, ENOX1, EPHB2, LPIN1, DNAJB5, HHEX, ASTN2, RDH11, TM2D1, UBOX5, PLCD1, ABR, ZNF276,
SOAT1, SPTAN1, PLEKHO2, SOCS6, BTC, SLC7A11, KLHL25, SMC1A, SPACA9, PRSS12, DOK5, C9orf40, ELOVL5, PLXND1, NEAT1, MED16, SRRT, PPIL2, DTNA, CDC42, PGM5, ZNF609, CBL, SOX4, SHISAL1,
TAGLN3, STARD3, CSRNP3, ELL, ATG2A, HTT, NR2F6, RETREG1, KRT6B, SETDB1, MAP3K7CL, IL17RA, HSD17B6, ME3, PTPRA, SYT1, IRF2BP1, USP5, ATP2C1, TANC2, ADTRP, PAFAH2, PRKCA, MR1, FRS2,
LMCD1, MRPL57, SLC30A5, PIP5K1A, SMPD2, GK, DST, SLC39A7, SENP6, ZKSCAN5, DOHH, SHROOM2, SMPD1, CUL7, SND1-IT1, FUZ, POMT2, TRAF4, POLR1F, TCF7L2, SLC35F6, PPP1R3D, ATP7A

Decreased expression (97):
RNF31 KRT34 NT5M HPS6 POMT1 CYP2R1 METRN PECR GRAMD4 KLF13 MYO9A ARMC6 DNAJC28 CD70 CDK3 HAS2 BBS1 STAG3L4 ASCC2 HYAL3 NFIX TGFBI NINJ1 FKBP5 PTGS2
C1QTNF1 CLUHP3 SUGCT CDC42EP1 CLN6 FSD1 ABHD8 VGF ANXA2P1 SH3GL2 NDE1 PAQR4 CLEC10A ZBTB48 NPDC1 ZKSCAN4 PLCB3 TMC5 CCNO KIAA0513 NACA2 GBX2 ECM1 MAN2C1 USP27X
ZNF668 DZANK1 HOMER2 ZNF862 EN2 LY6G5C CAPN5 FOXA1 CCDC106 KRT6A KIF13B IPO8 TNFSF12 ANXA2P3 RAB8B TOR4A CDON SYNPO CLCF1 DEF6 CABYR TSC22D4 MYL5 B4GALNT1 MNX1
DENND3 MAGEF1 CHRNB1 SERPINI1 DHX38 ATP8B1 EEIG1 FAAP24 MED15 SOX12 PPP6R1 MANBA F3 SERPINB2 CAPN15 PLAC8 CDH7 IGFBP2 F8 MLYCD PLD3 ALPK1

Set: trimethoprim-7377
